Organism: Homo sapiens
Source: Enrichr library LINCS L1000 Chem Pert Consensus Sigs
Set type: genes differentially expressed after treatment with a drug or compound
Resource: https://maayanlab.cloud/sigcom-lincs/#/Download

Up-regulated or higher (248):
ABLIM1 ACTA1 ADGRE5 ADGRG2 ADGRG6 AEBP1 AGR2 AKAP12 ALCAM ALDH1A3 ALDH3A1 ALDH3A2 AQP3 ARTN ATRX AXL BAG2 BARD1 BIN1 BTG2 C1QBP C2CD2 C2CD5 C7 CA6
CADM1 CALCA CARMIL1 CASP2 CAV1 CCK CCN2 CCNE2 CD1E CD9 CD93 CDK4 CHI3L2 CHP1 CHRNA9 CKM CLIC5 CLTC COCH CRLF1 CSE1L CTBP2 CTNNB1 CTSH CX3CR1
CXCL2 CXCL3 CYBB CYP4B1 DAPK1 DES DIXDC1 DKK1 DLAT DLK1 DNAAF5 DNTT DPYSL2 DPYSL3 E2F2 EIF2S3 EIF5A ENAH ENO3 ERAP2 ESD F2RL1 FAIM FILIP1L FRZB
FST GALNT2 GAS2 GATA6 GPRC5A GPX2 GSTM3 HAUS2 HERC6 HMGCS1 HOMER1 HOPX HPRT1 HSPA8 HSPB8 ID4 IDE IER3IP1 IFI35 IFI6 IFIT1 IFIT3 IFITM1 IFITM2 IFITM3
IGLL1 INPP4B IPO13 IRF1 IRF7 JAM3 JPT1 KIAA0753 KLK6 KPNB1 KRT1 LAPTM4B LAT2 LDB3 LGALS3BP LIF LPP LSM2 LSP1 LST1 LY86 MAGT1 MALL MARCKSL1 MAST4
MAT2A MAZ MB MCAM MCCC2 ME2 MICAL2 MNAT1 MRPL57 MRPS7 MXRA7 MYH10 MYH11 MYL1 MYOM2 NDNF NEFH NKX3-1 NOTCH3 NPIPB3 NR0B1 NR2F6 NUP85 NVL OPHN1
OTULINL PAK1 PALLD PARM1 PARP4 PCP4 PDE4D PDE9A PEG3 PGC PLAAT3 PLK1 PLLP PLN PNN POLE2 PPP3CA PRDX3 PRKACA PRKCA PRKCB PRPS2 PRUNE1 PRUNE2 PSMD10
PSMD11 PTGDS PUDP PYGM RAB11FIP1 RAB11FIP2 RAB15 RAB40B RBBP4 RCAN2 RDX RELB RHOB RNASET2 RNF128 SASH3 SCGB1A1 SELENOW SERINC5 SERPINF1 SET SFTPA2 SFTPB SFTPC SFTPD
SH3TC1 SIRT3 SLC35F2 SLC39A4 SMARCD3 SMCO4 SMYD3 SORBS3 SORL1 SOSTDC1 SPAG1 SPATA20 SPOCK2 SPON1 SSR3 STAR STRN3 SUCLA2 SUPT3H SVIL TARP TCF3 TCTN2 TIMM8B TIPIN
TNFAIP3 TNNC1 TNNC2 TPM2 TPM4 TPSAB1 TPSB2 TSPAN8 TTC39A TUBB4A TYRP1 USP13 USP18 WFDC1 WWTR1 XRCC5 YBX3 YWHAE ZC3H4 ZDHHC6 ZFPM2 ZNF512B ZNF652

Down-regulated or lower (247):
USP3 CCL13 MT1G PDGFD CDH2 SLC27A3 CLEC11A RRBP1 ACKR3 BEX1 GRIA2 GATM NTRK2 HADHA S100A14 DUOX2 SCGB2A2 MSX1 IGFBP5 MT1E TEX10 CLTB CMPK1 ELANE CDO1
GPNMB RPL10 CPD CAST EDEM3 NPL MS4A4A LUM PTN PDGFRA FCGR2B SOX11 CAMLG F5 TNFAIP8 KRT7 DHPS TFF1 KLRB1 DRC9 PTX3 ISCA1 CD59 ADAMTS5 TUT7
INSIG1 SLC2A10 PPL GOLGA2 EGFL6 RTL8C CYP3A7 GRB7 PDK4 PDZK1IP1 HLA-DQA1 PLA2G7 PGAP3 HLA-B LEPR RAB2A PHLDA1 TST LRRN3 HERPUD1 MGLL RARRES1 GFPT2 SPSB3 EVI2A
SAP30 NSDHL AZU1 GSDMB CLC YPEL5 SFRP1 DEFA4 SLC1A1 TKT FOXD1 FABP4 CD44 MT1F IRS2 FBN2 IRAK3 PDLIM4 CPB1 ASAP2 SNRPB CD36 HMOX1 CREB3L1 PSMD3
S100A12 ADIPOQ ADAM12 VIM CHMP2A OLFM4 TNFSF10 HTATIP2 HOXB6 ANPEP GC SERP1 KRT14 TRIM2 SEC16A TMSB15A DNAJB9 SLC39A6 EFNB2 ANO1 ARNT2 P4HTM STARD3 GABRP PRRC1
PIP PFDN5 RND3 CDC25B TLR4 FABP5 EIF4A2 RAB33A MGST3 CYBRD1 MDFIC NETO2 CXCL12 CD14 PAMR1 CYP1B1 GRAMD2B RABAC1 RASGRP1 MAGOH TCIM DENND2D NMU FGFR2 LOX
AGTR1 SDC2 ACBD3 ATP11B KLHL24 GOLM1 VCAN DHRS9 TBX3 DEFB1 INSM1 SEC62 ZDHHC11 GREM1 HBB PAX5 FOSL2 MINPP1 RAD23B PFKFB3 S100A7 LAMP2 RASGRP3 CCR7 CD40
PROM1 PLIN2 TMEM176B PCK1 S100A8 CCL8 FKBP11 STC1 ARMCX1 VNN1 PLPP3 PCOLCE2 FTH1 SLC75A1 EIF2AK3 PLAT CSRP2 IVNS1ABP SNCAIP CDC42EP3 SLAMF1 PLOD2 TAF15 MCOLN1 LGALS3
ANXA1 CRISP3 CAMKK2 ADGRL4 LGR4 ALDOB CLDN10 PTTG1 ATP10D RTN1 DIPK1A UGT2B28 GABRE SRGN UAP1 TPBG SMARCA2 KRT15 DSG3 KRT5 WIPF1 PEA15 HEBP2 CYP3A4 BASP1
CTSG ACSL1 CSF2RB HOOK2 TCN1 POSTN MARCKS AZGP1 CHI3L1 TRIM29 GOLT1B S100A9 PDE2A GNE RBL2 MFAP5 CDKN2C TWIST1 PPFIBP2 PSCA TCEAL9 FOXG1

Gene set: Methyllidocaine
